Organism: Homo sapiens
Source: Harmonizome dataset Carcinogenome Chemical Perturbation Carcinogenicity Signatures
Set type: small molecule perturbation
Association: gene-small molecule perturbation associations by differential expression of gene following small molecule perturbation
Measurement: gene expression by L1000 assay

Increased expression (23):
DYNLT3, HERC6, ST3GAL5, C2CD2, CARMIL1, MLLT11, ABCC5, DENND2D, AMDHD2, ATP11B, STIMATE, MAP7, NUDT9, PEX11A, MEST, MAPKAPK5, MX1, CEBPZ, MAPKAPK2, FASTKD5, OAS3, RNPS1, IFIT1

Decreased expression (34):
- HSD17B11 (hydroxysteroid 17-beta dehydrogenase 11)
- KDM3A (lysine demethylase 3A)
- NUP85 (nucleoporin 85)
- LDHD (lactate dehydrogenase D)
- FGFR4 (fibroblast growth factor receptor 4)
- CCNB2 (cyclin B2)
- CHMP4B (charged multivesicular body protein 4B)
- GNAS (GNAS complex locus)
- VDAC1 (voltage dependent anion channel 1)
- GDF15 (growth differentiation factor 15)
- MRPS7 (mitochondrial ribosomal protein S7)
- HEATR1 (HEAT repeat containing 1)
- OXA1L (OXA1L mitochondrial inner membrane insertase)
- MRPL58 (mitochondrial ribosomal protein L58)
- PLEKHJ1 (pleckstrin homology domain containing J1)
- ACOX1 (acyl-CoA oxidase 1)
- RPS5 (ribosomal protein S5)
- PRPF4 (pre-mRNA splicing tri-snRNP complex factor PRPF4)
- SAP30BP (SAP30 binding protein)
- GGA3 (golgi associated, gamma adaptin ear containing, ARF binding protein 3)
- KCTD2 (potassium channel tetramerization domain containing 2)
- HLA-DMA (major histocompatibility complex, class II, DM alpha)
- TLCD3A (TLC domain containing 3A)
- CRK (CRK proto-oncogene, adaptor protein)
- NAT9 (N-acetyltransferase 9)
- WBP2 (WW domain binding protein 2)
- NT5C (5', 3'-nucleotidase, cytosolic)
- PYCR1 (pyrroline-5-carboxylate reductase 1)
- TXNRD1 (thioredoxin reductase 1)
- GRB2 (growth factor receptor bound protein 2)
- SLC35F2 (solute carrier family 35 member F2)
- RNF167 (ring finger protein 167)
- OSMR (oncostatin M receptor)
- JPT1 (Jupiter microtubule associated homolog 1)

Gene set: CRCGN011_HEPG2_24H:C14
maleic hydrazide 19.9 um perturbation at 24 h in HEPG2 (Carcinogenome)
